# CRCGN015_MCF10A.WT.HP_24H:J01

Organism: Homo sapiens
Source: Harmonizome dataset Carcinogenome Chemical Perturbation Carcinogenicity Signatures
Set type: small molecule perturbation
Association: gene-small molecule perturbation associations by differential expression of gene following small molecule perturbation
Measurement: gene expression by L1000 assay

hydrazobenzene 101.98 um perturbation at 24 h in MCF10A.WT.HP (Carcinogenome)

Increased expression (29):
- DCUN1D4 (defective in cullin neddylation 1 domain containing 4)
- ID2 (inhibitor of DNA binding 2)
- TRIM13 (tripartite motif containing 13)
- MSRA (methionine sulfoxide reductase A)
- LYN (LYN proto-oncogene, Src family tyrosine kinase)
- EPN2 (epsin 2)
- ACAA1 (acetyl-CoA acyltransferase 1)
- CHAMP1 (chromosome alignment maintaining phosphoprotein 1)
- RSBN1 (round spermatid basic protein 1)
- IGHMBP2 (immunoglobulin mu DNA binding protein 2)
- ZNF589 (zinc finger protein 589)
- MLLT11 (MLLT11 transcription factor 7 cofactor)
- PDIA5 (protein disulfide isomerase family A member 5)
- ZCCHC2 (zinc finger CCHC-type containing 2)
- DIXDC1 (DIX domain containing 1)
- SLC25A13 (solute carrier family 25 member 13)
- FZD7 (frizzled class receptor 7)
- ATP7B (ATPase copper transporting beta)
- TMEM177 (transmembrane protein 177)
- AUNIP (aurora kinase A and ninein interacting protein)
- NUDT15 (nudix hydrolase 15)
- MTX2 (metaxin 2)
- HBE1 (hemoglobin subunit epsilon 1)
- MEIS2 (Meis homeobox 2)
- ADGRA3 (adhesion G protein-coupled receptor A3)
- KCTD3 (potassium channel tetramerization domain containing 3)
- DYNLT1 (dynein light chain Tctex-type 1)
- ZBTB48 (zinc finger and BTB domain containing 48)
- CCNE1 (cyclin E1)

Decreased expression (31):
TARBP1, PSMB8, GOLT1B, CDK4, THAP11, RBM34, CMAS, TOMM20, HLA-C, KRT1, NAPG, BACE1, GGPS1, UBE2A, CLTB, SCYL3, OSTF1, CIAPIN1, ATG3, FUT3, PIK3C2B, NFKBIA, NELFE, TBCE, RNF113A,
ORMDL2, FOXA2, ALDOC, MACROH2A2, SRFBP1, HLA-B
